Organism: Homo sapiens
Source: Enrichr library LINCS L1000 Chem Pert
Set type: genes differentially expressed after treatment with a drug or compound
Resource: https://clue.io/

Up-regulated or higher (141):
- ABI2 (abl interactor 2)
- ACAT2 (acetyl-CoA acetyltransferase 2)
- ACOT9 (acyl-CoA thioesterase 9)
- ADAM17 (ADAM metallopeptidase domain 17)
- ADAR (adenosine deaminase RNA specific)
- ADCY9 (adenylate cyclase 9)
- ALDH3A1 (aldehyde dehydrogenase 3 family member A1)
- ALDH3A2 (aldehyde dehydrogenase 3 family member A2)
- ALDH7A1 (aldehyde dehydrogenase 7 family member A1)
- ALPK1 (alpha kinase 1)
- ANXA11 (annexin A11)
- AP1M2 (adaptor related protein complex 1 subunit mu 2)
- APLP1 (amyloid beta precursor like protein 1)
- APMAP (adipocyte plasma membrane associated protein)
- APOE (apolipoprotein E)
- AQP7 (aquaporin 7)
- ARG2 (arginase 2)
- ARHGAP11A (Rho GTPase activating protein 11A)
- ARHGAP33 (Rho GTPase activating protein 33)
- ARHGAP35 (Rho GTPase activating protein 35)
- ARHGEF18 (Rho/Rac guanine nucleotide exchange factor 18)
- ARID1A (AT-rich interaction domain 1A)
- ARRB2 (arrestin beta 2)
- ASF1A (anti-silencing function 1A histone chaperone)
- ASMTL (acetylserotonin O-methyltransferase like)
- ATP2A3 (ATPase sarcoplasmic/endoplasmic reticulum Ca2+ transporting 3)
- ATXN2L (ataxin 2 like)
- BABAM2 (BRISC and BRCA1 A complex member 2)
- BAG4 (BAG cochaperone 4)
- BAP1 (BRCA1 associated deubiquitinase 1)
- BAX (BCL2 associated X, apoptosis regulator)
- BIN3-IT1 (BIN3 intronic transcript 1)
- BNC2 (basonuclin zinc finger protein 2)
- C11orf71 (chromosome 11 open reading frame 71)
- C2CD2L (C2CD2 like)
- C6orf120 (chromosome 6 open reading frame 120)
- C9ORF38
- CACNB1 (calcium voltage-gated channel auxiliary subunit beta 1)
- CALCRL (calcitonin receptor like receptor)
- CARMIL1 (capping protein regulator and myosin 1 linker 1)
- CBFA2T2 (CBFA2/RUNX1 partner transcriptional co-repressor 2)
- CCDC59 (coiled-coil domain containing 59)
- CCNL1 (cyclin L1)
- CD40 (CD40 molecule)
- CD47 (CD47 molecule)
- CDC14B (cell division cycle 14B)
- CDC25A (cell division cycle 25A)
- CDC40 (cell division cycle 40)
- CDC42EP4 (CDC42 effector protein 4)
- CDKN2D (cyclin dependent kinase inhibitor 2D)
- CLCNKB (chloride voltage-gated channel Kb)
- CLN5 (CLN5 lysosomal BMP synthase)
- CMAS (cytidine monophosphate N-acetylneuraminic acid synthetase)
- COPS7B (COP9 signalosome subunit 7B)
- COPS8 (COP9 signalosome subunit 8)
- CREBBP (CREB binding lysine acetyltransferase)
- CRISP1 (cysteine rich secretory protein 1)
- CRYGB (crystallin gamma B)
- CRYGC (crystallin gamma C)
- CSF2RA (colony stimulating factor 2 receptor subunit alpha)
- CTNNA1 (catenin alpha 1)
- DAG1 (dystroglycan 1)
- DDR1 (discoidin domain receptor tyrosine kinase 1)
- DKK3 (dickkopf Wnt signaling pathway inhibitor 3)
- DLGAP4 (DLG associated protein 4)
- DNAJB2 (DnaJ heat shock protein family (Hsp40) member B2)
- DNPH1 (2'-deoxynucleoside 5'-phosphate N-hydrolase 1)
- DPM2 (dolichyl-phosphate mannosyltransferase subunit 2, regulatory)
- DPT (dermatopontin)
- DPY19L2P2 (DPY19L2 pseudogene 2)
- DRD1 (dopamine receptor D1)
- EHD4 (EH domain containing 4)
- EIF1AX (eukaryotic translation initiation factor 1A X-linked)
- ELK1 (ETS transcription factor ELK1)
- EMG1 (EMG1 N1-specific pseudouridine methyltransferase)
- EN1 (engrailed homeobox 1)
- ENPP1 (ectonucleotide pyrophosphatase/phosphodiesterase 1)
- EPS8L1 (EPS8 signaling adaptor L1)
- ERAP1 (endoplasmic reticulum aminopeptidase 1)
- ESYT1 (extended synaptotagmin 1)
- ETAA1 (ETAA1 activator of ATR kinase)
- ETF1 (eukaryotic translation termination factor 1)
- ETS2 (ETS proto-oncogene 2, transcription factor)
- EXOG (exo/endonuclease G)
- EXT1 (exostosin glycosyltransferase 1)
- F11R (F11 receptor)
- FAM182B (family with sequence similarity 182 member B)
- FBXO24 (F-box protein 24)
- FERMT2 (FERM domain containing kindlin 2)
- FGFR4 (fibroblast growth factor receptor 4)
- FLAD1 (flavin adenine dinucleotide synthetase 1)
- FOXC2 (forkhead box C2)
- FSHB (follicle stimulating hormone subunit beta)
- GALR2 (galanin receptor 2)
- GAPDH (glyceraldehyde-3-phosphate dehydrogenase)
- GCLC (glutamate-cysteine ligase catalytic subunit)
- GOLGA1 (golgin A1)
- GULP1 (GULP PTB domain containing engulfment adaptor 1)
- HDGFL3 (HDGF like 3)
- HLA-DRA (major histocompatibility complex, class II, DR alpha)
- HLF (HLF transcription factor, PAR bZIP family member)
- HLTF (helicase like transcription factor)
- HNRNPH2 (heterogeneous nuclear ribonucleoprotein H2)
- HUNK (hormonally up-regulated Neu-associated kinase)
- HUS1 (HUS1 checkpoint clamp component)
- IL6ST (interleukin 6 cytokine family signal transducer)
- IMPG1 (interphotoreceptor matrix proteoglycan 1)
- ITGA2B (integrin subunit alpha 2b)
- ITGA4 (integrin subunit alpha 4)
- KDM6A (lysine demethylase 6A)
- KIF1C (kinesin family member 1C)
- KIR3DL1 (killer cell immunoglobulin like receptor, three Ig domains and long cytoplasmic tail 1)
- KNOP1 (lysine rich nucleolar protein 1)
- LARP1 (La ribonucleoprotein 1, translational regulator)
- LEPR (leptin receptor)
- LIMCH1 (LIM and calponin homology domains 1)
- MAPKBP1 (mitogen-activated protein kinase binding protein 1)
- MELK (maternal embryonic leucine zipper kinase)
- MEST (mesoderm specific transcript)
- MIA2 (MIA SH3 domain ER export factor 2)
- MIF (macrophage migration inhibitory factor)
- MSH6 (mutS homolog 6)
- MTF2 (metal response element binding transcription factor 2)
- NAXD (NAD(P)HX dehydratase)
- NR3C1 (nuclear receptor subfamily 3 group C member 1)
- NUMA1 (nuclear mitotic apparatus protein 1)
- NUP160 (nucleoporin 160)
- OR10J1 (olfactory receptor family 10 subfamily J member 1)
- P4HTM (prolyl 4-hydroxylase, transmembrane)
- PGM1 (phosphoglucomutase 1)
- PLXNC1 (plexin C1)
- POGLUT2 (protein O-glucosyltransferase 2)
- PPP1R3D (protein phosphatase 1 regulatory subunit 3D)
- PRCP (prolylcarboxypeptidase)
- PROS1 (protein S)
- PTK2B (protein tyrosine kinase 2 beta)
- RETREG2 (reticulophagy regulator family member 2)
- SMAD3 (SMAD family member 3)
- TATDN2 (TatD DNase domain containing 2)
- TMEM230 (transmembrane protein 230)
- TRIM2 (tripartite motif containing 2)

Down-regulated or lower (70):
IFNA2, RAB27A, RFX5, CDKN1A, BBS10, SH3BP5, CYP1A1, HTR3A, MYL9, MNAT1, BCR, RITA1, ZSCAN12, ZZEF1, AMD1, ZYX, TPM1, ITGA6, ARB2A, RECK, ZNHIT6, ATF4, EIF4G1, USP14, ASGR1,
UBE3C, ADGRE3, TIMM17B, IL1A, ARHGAP44, ALX3, GINS1, ADD3, DAXX, CCDC81, AMACR, JMJD6, ZNF783, NALF2, ADCY2, CBS, APOC4, HAX1, ZNF787, BHLHE40, ICAM3, ZSCAN16, EED, MFSD1, NCK2,
BAD, PDE4DIP, ZNRF4, BAMBI, CHRNA6, TAF1D, ZNHIT3, GIPC1, CCDC87, TUBB6, LAGE3, RUVBL1, ZNF79, ZNHIT2, DUSP4, GDI2, EID1, ASGR2, RPS6, ARMC9

Gene list: CPC013 ASC 24H-s1053-10.0
